# GPX3

Organism: Homo sapiens
Source: Harmonizome dataset CM4AI KOLF21J CRISPRi Gene Perturbation Atlas
Set type: gene perturbation
Association: gene-gene perturbation associations by differential expression of gene A following perturbation of gene B
Measurement: gene expression by RNA-seq

Increased expression (297):
CELF6, ZNF99, BIRC3, SIM2, PARS2, CACNG2, NTRK2, PARVG, SIGLEC7, ZIC4, ALB, CAPN9, LMNTD1, OOSP1, LOC124900192, WDR93, DAPL1, ARHGAP40, NPIPA8, SPMIP4, STX4, PCDHB12, TSPAN16, LY6S-AS1, ELAVL2,
TNS4, OTOP2, SMIM45, SERPINA11, KNG1, ALDH7A1, MTNR1B, CHADL, CTRC, LRRD1, CAPN14, ISM2, SOX1, OAS1, PLVAP, TMEM212, TMPRSS11F, PRLHR, SECTM1, RAET1E, BATF, SLC46A3, IGFL3, TRIM77, ARHGEF10L,
ADGB, NOTUM, PTK6, CACNG1, TDRD6, FBXW9, LCN15, ADAT3, ADAT1, GNRHR, FBLN7, OR52E8, SPINT3, SPINK4, RAX, C8orf48, ADTRP, PDZD7, NME6, GJB5, MUC5B, PDE7B, OLIG2, SCNN1G, RPE65,
HBZ, GGT6, PNLIPRP3, ODAPH, ELOA2, CCDC187, RTL9, TCIM, GUCY1A1, GFUS, SELE, GBP1, AVPR1B, CYP21A2, ZG16, MAJIN, UBE2L5, CPHXL, LOC107986837, LRTM3, CSNK2A2IP, CIMIP2A, CIMIP7, FAM240C, FAM240A,
FIRRM, TMDD1, SPAAR, SMIM43, H3C14, ELOVL3, FIMP1, CLDN24, MYOG, CFAP45, PRRT4, NHLRC4, FCGR2A, FYN, IL31RA, HPR, VSX2, COX6B2, CCDC13, PLB1, PCK1, PLD4, APOBEC3A, TMPRSS4, MYEOV,
HSPA6, WNT16, FAM228A, GATA5, CLEC6A, SLC41A2, HNF1A, WNT9B, PGA3, PTPRC, ERC1, APOL4, GLYATL3, TSNAXIP1, RSAD2, GAGE10, ADNP, OXGR1, EDN2, SUPT20HL1, EFCAB9, SERPINB10, KCNS1, BTNL9, MYF6,
CCDC152, ACTR3C, SLITRK1, SLITRK2, SLC7A4, EPO, DBX2, NTSR2, HSPB7, FCN1, LETMD1, CSTA, PALMD, MKRN2, SLC32A1, APBB3, CDH17, PNLIP, SOSTDC1, BCL2L15, CLEC1A, DEFB135, KCNA5, C20orf96, CASQ1,
GAS2L2, LIF, ZNF835, DEFA5, GDPD3, ENTPD8, ISL2, SLC22A24, EMILIN1, PDZRN3, C8orf89, KLK15, AADAC, KLK7, KLK2, CHIT1, LY96, CCDC170, PODN, RP1, ERAP1, ANGPTL6, ZPLD1, PNLDC1, PADI4,
SERTM1, MYL3, CHRNB2, AOC1, GCNT2, C1orf35, WFDC11, GALP, TSSK1B, FGF8, AREG, DSPP, IRX4, NLRP6, GREM1, RPEL1, MYO1G, TMPRSS13, TUBAL3, ATOH8, ABCD2, TGM1, LRRC31, LY6G5C, VSX1,
CLEC14A, ASGR2, TMPRSS15, GIGYF2, DGKH, ZNF726, TET3, CCS, TFAP2E, CYP19A1, SMYD4, PID1, GID4, PAQR6, DNM2, BCAS1, SLC25A30, OR2A5, EBF2, DUSP26, CAMK2G, SUSD4, GPR75-ASB3, WWC3, ZNF189,
LRMDA, RILPL1, FAM124B, ARID5B, KCTD20, PLEKHA3, ZKSCAN4, MRPS16, EML4, ELL, TTC21B, HDLBP, KLHL4, ETHE1, NT5DC1, LRRTM3, FBXW2, EID2B, GLI2, DNAH11, EXOC1, COX6C, FOXK2, ARHGAP10, TVP23A,
FNDC3B, FXYD6, ZNF654, DDHD1, CDK10, RRBP1, ANKRD9, PDE4D, FAM20C, SIAH1, TRIM33, PLA2G4C, KIAA1328, MAP2K7, VPS16, RASGRP2, ADCY7, YPEL2, NRAS, RTL10, COL1A1, POLDIP3

Decreased expression (137):
DNAH17, TNNI1, VSTM2L, PNRC2, S100A2, GPR20, ATP6V1G2, FAM20B, FZD8, TCIRG1, F10, PTGS2, S100A4, SMC1B, TMEM82, CLCN1, LAMA2, FZD1, SQLE, SPDYE2B, SHISA3, NLRP3, MAP3K8, MAP3K7, PCDHGA12,
ZNF565, SP4, F2, FABP12, FAM120AOS, SPATA31G1, TACSTD2, RPL14, TIMM13, CSF1, DUSP2, PLEKHA8, SEPTIN11, RPL22L1, RBPJ, CSTL1, CCT3, MUSK, CHAC1, OLIG1, SNRPA1, SRP14, SOX12, SPMIP2, CTSK,
EDN1, TMPPE, LYPD5, PSMD3, KLHL6, EDF1, IDI1, POU6F1, CHMP1A, SCNN1A, PPP1R14C, MRPL11, PTPN18, RTBDN, TMPO, UBA52, ECM1, EIF4ENIF1, TTC22, ZBTB8B, ZFYVE16, SNRPD3, GSG1L, HDGF, NAP1L2,
DPP3, SLC25A11, ZFP28, RPS19, TRIM9, TMEM52, RPL8, PLEKHG2, RERG, EIF4A2, SNRPD1, NUB1, ZNF672, CFAP100, ZNF471, ANKRD42-DT, NOP10, TMEM238L, XK, SSBP1, DAZAP1, ZNF570, PKIG, RPL10, DHRSX,
USP48, LIMA1, GRWD1, EIF4E3, CHCHD10, HNRNPA0, SYPL1, SH3KBP1, ENG, NSMF, COQ10B, GNA11, RAB5B, RPS12, CMKLR1, ITGB1BP2, PYCR3, BTG1, COX16, MYL12A, TCL1B, TYW5, NOAZFP, SELENBP1, YIPF6,
COL6A6, RNASEL, GPR63, KIAA0319L, PLPP2, EIF4A1, ENPP2, RNF14, SRPRA, DNAJA1, EIF3B, SNRPB2
